Organism: Homo sapiens
Source: Harmonizome dataset Carcinogenome Chemical Perturbation Carcinogenicity Signatures
Set type: small molecule perturbation
Association: gene-small molecule perturbation associations by differential expression of gene following small molecule perturbation
Measurement: gene expression by L1000 assay

Increased expression (7):
ADGRE5, KLHL21, EAPP, TIMM22, TCEA2, IGFBP3, TPD52L2

Decreased expression (19):
- MSMO1 (methylsterol monooxygenase 1)
- BASP1 (brain abundant membrane attached signal protein 1)
- ARID4B (AT-rich interaction domain 4B)
- MRPL58 (mitochondrial ribosomal protein L58)
- NUP85 (nucleoporin 85)
- DNAJA3 (DnaJ heat shock protein family (Hsp40) member A3)
- SGK1 (serum/glucocorticoid regulated kinase 1)
- TIMP1 (TIMP metallopeptidase inhibitor 1)
- LLGL2 (LLGL scribble cell polarity complex component 2)
- MRPS7 (mitochondrial ribosomal protein S7)
- ATP5PD (ATP synthase peripheral stalk subunit d)
- MAPK13 (mitogen-activated protein kinase 13)
- PRPSAP1 (phosphoribosyl pyrophosphate synthetase associated protein 1)
- JMJD6 (jumonji domain containing 6, arginine demethylase and lysine hydroxylase)
- CDR2L (cerebellar degeneration related protein 2 like)
- KCTD2 (potassium channel tetramerization domain containing 2)
- HEATR1 (HEAT repeat containing 1)
- CRK (CRK proto-oncogene, adaptor protein)
- NAT9 (N-acetyltransferase 9)

Gene list: CRCGN016_MCF10A.WT.HP_24H:B06
DMSO perturbation at 24 h in MCF10A.WT.HP (Carcinogenome)
